# Azilsartan

Organism: Homo sapiens
Source: Enrichr library LINCS L1000 Chem Pert Consensus Sigs
Set type: genes differentially expressed after treatment with a drug or compound
Resource: https://maayanlab.cloud/sigcom-lincs/#/Download

Up-regulated or higher (245):
POU2AF1, LCN2, S100A9, INSM1, SNX10, TLK2, RACGAP1, IL7R, NELL2, PDPN, DNAJC15, KCTD12, LCP2, CCL5, APOC2, CENPU, KRT15, KRR1, KLRK1, CD14, SLC44A4, FPR3, ENO2, C1R, IPO13,
DEGS1, RARRES1, BASP1, MEAF6, SMURF2, IRS2, CACYBP, CXCL5, ENC1, SAT1, HSP90AA1, HSD17B6, GZMA, MTERF3, COG7, PSMD3, CD9, ACTG2, PCP4, CXCL1, KMO, CTSB, FABP7, LTB, CCNB1,
NKX2-2, DUSP5, MLF1, GSDMB, ATP8B1, MMP9, MYCL, FBXW12, TENT5C, QRSL1, TCF7, IKBKE, CCDC86, TCIM, UTP18, PROM1, GZMB, RUBCNL, PTPRCAP, ZNF721, GFAP, AKIRIN1, CORO1A, FYB1, DNAJC7,
MZB1, NFE2L3, SOD2, PDE8B, LMO4, VAV3, MGAT4A, AEBP1, KLRB1, HCLS1, SORD, TFF1, GNAQ, PLA2G4A, MMP12, NPIPB3, CXADR, TMEM158, CLDN4, RGS1, CHN2, PCNA, KLK3, BCL2A1, AIM2,
COBL, ACTN1, ENTPD1, MPHOSPH8, GNPTAB, BCL11B, HSPA8, UBE2G2, TPM4, NBL1, CD177, APOC1, PARM1, MUC4, HSPA2, PTPRN2, RELB, GZMK, CXCL13, MS4A1, CD3D, TCL1A, DNAJC12, LTF, CLDN3,
PRUNE2, LCK, RBM34, STEAP1, JCHAIN, GTF2H3, PRR11, KCND3, LMO2, SERPINI1, ITGB6, MAN1C1, WEE1, FCGBP, SLC12A2, CA8, ALOX5AP, MAFF, DNM1L, XAF1, GLIPR1, SLC4A4, SLCO1B3, PIM2, PRKACB,
ADAMDEC1, DNAJA1, PTGES, TRIB2, CAMK2N1, CKS2, FGL2, RNF43, BIRC3, TARBP1, LAPTM5, TUBA1A, RNASE6, PRKCB, RPS6KB1, SFPQ, CST7, CLDN8, GRB7, VEGFA, TNFRSF17, MSMB, C1S, TMEM97, VOPP1,
SCN3A, COCH, CTSS, RBM38, MNDA, CHI3L1, SLC1A3, GLCE, CHI3L2, TRAPPC3, IL2RB, COL6A2, RRM2, TMPRSS2, MMP14, LXN, CEACAM5, CTSK, HSPH1, TF, EPHB2, PTGER4, CXCL8, TNFSF10, SRGN,
TWF1, NOX4, TOX3, SERPINF1, RUNX3, TRAF5, IKZF1, RAD23B, PDE9A, S100A8, LYN, NRN1, IL32, ARL6IP5, CCT6A, ITM2C, RFC2, CRY1, TDO2, NUCKS1, OLFM4, PKIG, G3BP1, PRF1, KYNU,
PRR7, TCF4, HAUS2, LRP4, ZNF160, CYBB, BIK, GUCY1A1, CXCL10, SLC39A8, IL2RG, LAT2, TRAF4, PLOD2, SLC5A6, OSTM1, IGFBP1, LOXL2, P4HA1, MMP7

Down-regulated or lower (246):
ACSL4, ACTA1, ACTC1, ACVR1, ADGRG6, ADGRL2, ADIPOQ, ADIRF, ADRA2A, AK1, AKR1B10, AKR1C1, AKR1C2, AKR1C3, AMOTL2, ANK3, ANKRD11, ANPEP, ANXA11, AQP1, AREG, ARHGAP29, ARMCX2, ASPA, ASPH,
BCAR3, BDNF, BGN, BTBD3, CA2, CARMIL1, CASP2, CBS, CCNG2, CD200, CD302, CD36, CDA, CDC42EP3, CFD, CHAC1, CHRDL1, CKM, CKMT2, CLIC5, CNOT4, COL14A1, COL21A1, COL2A1, CRABP2,
CREB3L2, CSRP3, CTSV, CTSZ, CYB5A, CYBRD1, CYC1, CYP4B1, DDX21, DHCR7, DKK1, DLX2, DNMBP, DOCK9, DOK5, DSP, DYNLT1, ECH1, ECHDC3, EEF1A2, EEF1D, EFHD1, EGR3, ELN, EPHX1,
EREG, F13A1, FABP4, FAM110B, FBXL12, FGF13, FLNB, FLRT3, FOLR1, FOXC1, FRY, FRZB, FST, FZD6, G0S2, GAB2, GATA6, GATM, GNAS, GNG5, GOT1, GPAA1, GPC3, GPC4, GPER1,
GPX3, GRB14, GRHPR, GRK5, GSTA1, GSTM3, GSTP1, GSTT1, GULP1, HBB, HEY2, HMG20B, HNMT, HOXC6, HOXD1, HPGD, HSD17B2, IGF1, IGFBP6, IL1R1, IMPA2, INHBA, IRAK1, ITPRID2, KCNJ15,
KLHL41, KLK5, KRT14, KRT18, LAMP5, LGR4, LPL, LRP2, LRRC17, LY6E, MAB21L2, MAMLD1, MATN2, MECOM, MEIS1, MFAP2, MFAP4, MGLL, MID1IP1, MKNK1, MMP2, MN1, MYL1, MYL2, MYOF,
MYOT, MYOZ1, NDNF, NECTIN3, NEFH, NEFM, NID1, NR1H2, NR3C1, NR4A2, NRBF2, NRP1, NSG1, OGN, OGT, OLFML2A, OLFML3, OXA1L, PABPC4, PCBP1, PDZRN3, PELI1, PELI2, PFN2, PHGDH,
PITRM1, PKP2, PLEC, PPP1R3C, PRDX2, PRPF8, PSAT1, PTGIS, PTH2R, RAB4A, RARA, RBM47, RBP4, RGS5, RHOD, RPS5, RPS6KA2, RYR1, S100A10, S100A14, SC5D, SCGB1A1, SCGB1D2, SEC11A, SELENOP,
SERPINB2, SFN, SFRP1, SFTPA2, SFTPC, SH3BP4, SHB, SLC30A1, SLC35G2, SLC39A4, SLC75A1, SLC7A1, SLIT2, SMC1A, SMPX, SNAP25, SNX7, SPATS2L, ST3GAL5, STC2, STMN2, TAC1, TBC1D9, TECR, TENT5A,
TIMM9, TLN2, TLR4, TNFRSF10B, TNNC1, TNNC2, TNNI1, TNNT1, TNS1, TPD52L1, TRIB3, TRPS1, TTC39A, TTN, UCP2, VPS28, VPS72, VTCN1, WASHC5, WLS, WWTR1
